Gene set: LJP006 MCF7 24H-mitoxantrone-0.37
Species: Homo sapiens
Database: Enrichr library LINCS L1000 Chem Pert
Set type: genes differentially expressed after treatment with a drug or compound
Resource: https://clue.io/

Up-regulated or higher (91):
- ME1 (malic enzyme 1)
- HOPX (HOP homeobox)
- PEG3 (paternally expressed 3)
- MYO1B (myosin IB)
- TMEM45A (transmembrane protein 45A)
- ALDH1A3 (aldehyde dehydrogenase 1 family member A3)
- DUSP10 (dual specificity phosphatase 10)
- PERP (p53 apoptosis effector related to PMP22)
- KRT7 (keratin 7)
- KRT14 (keratin 14)
- PDGFA (platelet derived growth factor subunit A)
- LIMCH1 (LIM and calponin homology domains 1)
- RNASET2 (ribonuclease T2)
- MAP1B (microtubule associated protein 1B)
- GPX2 (glutathione peroxidase 2)
- GATA6 (GATA binding protein 6)
- IGFBP3 (insulin like growth factor binding protein 3)
- COMP (cartilage oligomeric matrix protein)
- JAG1 (jagged canonical Notch ligand 1)
- DHRS2 (dehydrogenase/reductase 2)
- SESN1 (sestrin 1)
- CYP4B1 (cytochrome P450 family 4 subfamily B member 1)
- SRPX (sushi repeat containing protein X-linked)
- CDKN1A (cyclin dependent kinase inhibitor 1A)
- PLPP3 (phospholipid phosphatase 3)
- DDB2 (damage specific DNA binding protein 2)
- ABCG1 (ATP binding cassette subfamily G member 1)
- AKR1C2 (aldo-keto reductase family 1 member C2)
- DKK3 (dickkopf Wnt signaling pathway inhibitor 3)
- LAMB3 (laminin subunit beta 3)
- AKR1C1 (aldo-keto reductase family 1 member C1)
- ADRB2 (adrenoceptor beta 2)
- HSP90B1 (heat shock protein 90 beta family member 1)
- IDS (iduronate 2-sulfatase)
- LOC100272216
- EPHA2 (EPH receptor A2)
- RNF128 (ring finger protein 128)
- ACTA2 (actin alpha 2, smooth muscle)
- TRIM29 (tripartite motif containing 29)
- S100A7 (S100 calcium binding protein A7)
- SNAI2 (snail family transcriptional repressor 2)
- TENT5A (terminal nucleotidyltransferase 5A)
- TSC22D3 (TSC22 domain family member 3)
- ERBB2 (erb-b2 receptor tyrosine kinase 2)
- STC1 (stanniocalcin 1)
- LYPD3 (LY6/PLAUR domain containing 3)
- FLRT2 (fibronectin leucine rich transmembrane protein 2)
- S100A2 (S100 calcium binding protein A2)
- TM4SF1 (transmembrane 4 L six family member 1)
- HES1 (hes family bHLH transcription factor 1)
- GDF15 (growth differentiation factor 15)
- FOSL1 (FOS like 1, AP-1 transcription factor subunit)
- FEZ1 (fasciculation and elongation protein zeta 1)
- INPP1 (inositol polyphosphate-1-phosphatase)
- RPS27L (ribosomal protein S27 like)
- RAMP1 (receptor activity modifying protein 1)
- IER5 (immediate early response 5)
- YPEL5 (yippee like 5)
- CCND2 (cyclin D2)
- AMIGO2 (adhesion molecule with Ig like domain 2)
- ASPH (aspartate beta-hydroxylase)
- SFN (stratifin)
- SLPI (secretory leukocyte peptidase inhibitor)
- PRNP (prion protein (Kanno blood group))
- MLLT11 (MLLT11 transcription factor 7 cofactor)
- RARRES1 (retinoic acid receptor responder 1)
- GADD45A (growth arrest and DNA damage inducible alpha)
- TBX3 (T-box transcription factor 3)
- NDRG1 (N-myc downstream regulated 1)
- ACSF2 (acyl-CoA synthetase family member 2)
- AREG (amphiregulin)
- RND3 (Rho family GTPase 3)
- SPATA20 (spermatogenesis associated 20)
- PLAT (plasminogen activator, tissue type)
- CLCA2 (chloride channel accessory 2)
- TKTL1 (transketolase like 1)
- SLC1A4 (solute carrier family 1 member 4)
- CDH3 (cadherin 3)
- TOB1 (transducer of ERBB2, 1)
- TXNIP (thioredoxin interacting protein)
- TUBB2B (tubulin beta 2B class IIb)
- KRT17 (keratin 17)
- LAMC2 (laminin subunit gamma 2)
- GLS (glutaminase)
- TGM2 (transglutaminase 2)
- FOLR1 (folate receptor alpha)
- PIK3R3 (phosphoinositide-3-kinase regulatory subunit 3)
- TNFRSF10B (TNF receptor superfamily member 10b)
- SOX9 (SRY-box transcription factor 9)
- ZMAT3 (zinc finger matrin-type 3)
- NR3C1 (nuclear receptor subfamily 3 group C member 1)

Down-regulated or lower (150):
- ANP32B (acidic nuclear phosphoprotein 32 family member B)
- ANPEP (alanyl aminopeptidase, membrane)
- APOBEC3B (apolipoprotein B mRNA editing enzyme catalytic subunit 3B)
- ASPM (assembly factor for spindle microtubules)
- ATAD2 (ATPase family AAA domain containing 2)
- AURKA (aurora kinase A)
- BARD1 (BRCA1 associated RING domain 1)
- BIRC5 (baculoviral IAP repeat containing 5)
- BUB1 (BUB1 mitotic checkpoint serine/threonine kinase)
- CBS (cystathionine beta-synthase)
- CCNA2 (cyclin A2)
- CCNB2 (cyclin B2)
- CCNE2 (cyclin E2)
- CCNF (cyclin F)
- CDC20 (cell division cycle 20)
- CDC25A (cell division cycle 25A)
- CDC6 (cell division cycle 6)
- CDCA3 (cell division cycle associated 3)
- CDCA4 (cell division cycle associated 4)
- CDCA8 (cell division cycle associated 8)
- CDK1 (cyclin dependent kinase 1)
- CDKN3 (cyclin dependent kinase inhibitor 3)
- CDT1 (chromatin licensing and DNA replication factor 1)
- CENPA (centromere protein A)
- CENPF (centromere protein F)
- CENPN (centromere protein N)
- CENPU (centromere protein U)
- CEP55 (centrosomal protein 55)
- CHEK2 (checkpoint kinase 2)
- CHI3L1 (chitinase 3 like 1)
- CIT (citron rho-interacting serine/threonine kinase)
- CKS1B (CDC28 protein kinase regulatory subunit 1B)
- CKS2 (CDC28 protein kinase regulatory subunit 2)
- DBF4 (DBF4-CDC7 kinase regulatory subunit)
- DLGAP5 (DLG associated protein 5)
- DNAJC9 (DnaJ heat shock protein family (Hsp40) member C9)
- DSCC1 (DNA replication and sister chromatid cohesion 1)
- DTL (denticleless E3 ubiquitin protein ligase adapter)
- EBP (EBP cholestenol delta-isomerase)
- ECT2 (epithelial cell transforming 2)
- ELF5 (E74 like ETS transcription factor 5)
- ESPL1 (extra spindle pole bodies like 1, separase)
- EZH2 (enhancer of zeste 2 polycomb repressive complex 2 subunit)
- FANCI (FA complementation group I)
- FBXO5 (F-box protein 5)
- FEN1 (flap structure-specific endonuclease 1)
- FOXM1 (forkhead box M1)
- GINS1 (GINS complex subunit 1)
- GINS2 (GINS complex subunit 2)
- GREB1 (growth regulating estrogen receptor binding 1)
- GTSE1 (G2 and S-phase expressed 1)
- H2AX (H2A.X variant histone)
- H2AZ1 (H2A.Z variant histone 1)
- H2BC8 (H2B clustered histone 8)
- H4C3 (H4 clustered histone 3)
- HELLS (helicase, lymphoid specific)
- HJURP (Holliday junction recognition protein)
- HMGB1 (high mobility group box 1)
- HMGB2 (high mobility group box 2)
- HMMR (hyaluronan mediated motility receptor)
- HOXC6 (homeobox C6)
- HPRT1 (hypoxanthine phosphoribosyltransferase 1)
- IARS1 (isoleucyl-tRNA synthetase 1)
- IGL (immunoglobulin lambda locus)
- IL7R (interleukin 7 receptor)
- IMPA2 (inositol monophosphatase 2)
- JCHAIN (joining chain of multimeric IgA and IgM)
- KIF11 (kinesin family member 11)
- KIF14 (kinesin family member 14)
- KIF15 (kinesin family member 15)
- KIF18B (kinesin family member 18B)
- KIF20A (kinesin family member 20A)
- KIF4A (kinesin family member 4A)
- KIFC1 (kinesin family member C1)
- KLHL21 (kelch like family member 21)
- LMNB1 (lamin B1)
- LY6E (lymphocyte antigen 6 family member E)
- MAD2L1 (mitotic arrest deficient 2 like 1)
- MCAM (melanoma cell adhesion molecule)
- MCM10 (minichromosome maintenance 10 replication initiation factor)
- MCM2 (minichromosome maintenance complex component 2)
- MCM3 (minichromosome maintenance complex component 3)
- MCM4 (minichromosome maintenance complex component 4)
- MCM5 (minichromosome maintenance complex component 5)
- MCM6 (minichromosome maintenance complex component 6)
- MCM7 (minichromosome maintenance complex component 7)
- MGP (matrix Gla protein)
- MKI67 (marker of proliferation Ki-67)
- MYBL1 (MYB proto-oncogene like 1)
- MYBL2 (MYB proto-oncogene like 2)
- NAT1 (N-acetyltransferase 1)
- NCAPG (non-SMC condensin I complex subunit G)
- NCAPG2 (non-SMC condensin II complex subunit G2)
- NCAPH (non-SMC condensin I complex subunit H)
- NDC80 (NDC80 kinetochore complex component)
- NEK2 (NIMA related kinase 2)
- NMU (neuromedin U)
- NPY1R (neuropeptide Y receptor Y1)
- NRGN (neurogranin)
- PAICS (phosphoribosylaminoimidazole carboxylase and phosphoribosylaminoimidazolesuccinocarboxamide synthase)
- PARP2 (poly(ADP-ribose) polymerase 2)
- PBK (PDZ binding kinase)
- PCLAF (PCNA clamp associated factor)
- PHGDH (phosphoglycerate dehydrogenase)
- PIMREG (PICALM interacting mitotic regulator)
- PLK4 (polo like kinase 4)
- POLD2 (DNA polymerase delta 2, accessory subunit)
- PRC1 (protein regulator of cytokinesis 1)
- PRIM1 (DNA primase subunit 1)
- PTTG1 (PTTG1 regulator of sister chromatid separation, securin)
- PYCR1 (pyrroline-5-carboxylate reductase 1)
- RACGAP1 (Rac GTPase activating protein 1)
- RAD23B (RAD23 nucleotide excision repair protein B)
- RAD51AP1 (RAD51 associated protein 1)
- RANBP1 (RAN binding protein 1)
- RBBP8 (RB binding protein 8, endonuclease)
- RFC3 (replication factor C subunit 3)
- RFC4 (replication factor C subunit 4)
- RMI1 (RecQ mediated genome instability 1)
- RNASEH2A (ribonuclease H2 subunit A)
- RRM1 (ribonucleotide reductase catalytic subunit M1)
- RRM2 (ribonucleotide reductase regulatory subunit M2)
- SEPHS1 (selenophosphate synthetase 1)
- SKP2 (S-phase kinase associated protein 2)
- SMAD1 (SMAD family member 1)
- SMC2 (structural maintenance of chromosomes 2)
- SMC4 (structural maintenance of chromosomes 4)
- SPC25 (SPC25 component of NDC80 kinetochore complex)
- STMN1 (stathmin 1)
- SUV39H1 (SUV39H1 histone lysine methyltransferase)
- TACC3 (transforming acidic coiled-coil containing protein 3)
- TIMELESS (timeless circadian regulator)
- TK1 (thymidine kinase 1)
- TMEM109 (transmembrane protein 109)
- TMEM158 (transmembrane protein 158)
- TMEM176B (transmembrane protein 176B)
- TMEM97 (transmembrane protein 97)
- TMPO (thymopoietin)
- TNFAIP6 (TNF alpha induced protein 6)
- TOP2A (DNA topoisomerase II alpha)
- TPX2 (TPX2 microtubule nucleation factor)
- TRIP13 (thyroid hormone receptor interactor 13)
- TTK (TTK protein kinase)
- TUBB (tubulin beta class I)
- TYMS (thymidylate synthetase)
- UBE2C (ubiquitin conjugating enzyme E2 C)
- UBE2S (ubiquitin conjugating enzyme E2 S)
- YKT6 (YKT6 vesicular SNARE protein)
- ZDHHC6 (zDHHC palmitoyltransferase 6)
- ZWINT (ZW10 interacting kinetochore protein)
